Gene set: Rabeprazole-1024 mg/kg in Water-Rat-Liver-3d
Species: Rattus norvegicus
Database: Enrichr library DrugMatrix
Set type: genes differentially expressed in rat or human cells and tissues after a compound
Resource: https://ntp.niehs.nih.gov/drugmatrix/

Up-regulated or higher (312):
Abcb6, Abcc3, Abcf2, Acaa1b, Acaa2, Acadl, Acsl1, Acsl4, Acsm2, Acss2, Adgra3, Adh1c, Adh4, Adhfe1, Adi1, Adra1b, Adss2, Afg3l2, Ahcy, Akr1a1, Akr1c14, Akr1d1, Akr7a3, Anapc2, Aox1,
Apcs, Apoa1, Apoa2, Araf, Arg1, Arhgap8, Atp5f1c, Atp5f1d, Atp6v1f, Bsg, Btf3, C1qbp, C9, Ca3, Cavin3, Cbr4, Ccs, Cdc50a, Cdv3l1, Chst10, Clic2, Clpx, Cmbl, Cmpk1, Coa5,
Comtd1, Copb2, Cops4, Copz1, Cp, Cpq, Cpt1a, Cpt2, Creg1, Csad, Cstb, Cth, Ctsl, Cyb5a, Cyp1a1, Cyp1a2, Cyp2c6, Cyp3a23-3a1, Cyp51, Cyp8b1, Decr1, Dhrs1, Dmgdh, Dnajb9, Dnajc3,
Uox, Dnpep, Dohh, Dpys, Dram2, Dusp3, Dynll2, Eef2, Ehhadh, Eif2s2, Eif3g, Eif4ebp1, Emc3, Enpp2, Epcam, Ephx1, Ephx2, Erlin1, Esd, Fads1, Fads2, Faf2, Fam120a, Fbxw5, Fgf2,
Fmo5, Fth1, G6pc1, Gars1, Gbe1, Gc, Gclm, Gdf15, Gk, Glod5, Glyatl2, Grpel1, Gsr, Gsta2, Gstm1, Gsta3, Gstp1, Gstt1, Gstt3, Guk1, Hacl1, Hadh, Hadhb, Herpud1, Hmga2, Hmgcs1,
Hpn, Hprt1, Hrg, Ik, Il6r, Immt, Inhbe, Jade1, Kcna2, Kdelr1, Klf9, Kmt2b, Lgals8, LOC120102456, Lyplal1, Mat1a, Me1, Mgat1, Mgat3, Mif, Mlycd, Mpnd, Mrpl16, Mrpl17, Mrpl30,
Mrpl9, Mrps12, Mrps18b, Mrps23, Mrps31, Mrps5, Mrps7, Mrps9, Msmo1, Msrb1, Msrb2, Mtarc1, Myh9, Napa, Naxd, Nfe2l2, Nfib, Nipsnap3a, Nit1, Nlgn2, Nme1, Nop9, Nploc4, Nqo1, Nr1h3,
Nudt4, Osbpl9, Osgin1, Pabir1, Pacc1, Pacsin2, Pah, Pbld1, Pcbp1, Pdk1, Pecr, Perp, Pfdn5, Pgap6, Pgrmc1, Pkdcc, Plpp2, Plpp3, Pmvk, Pnpla2, Pold4, Polg2, Pon1, Ppa1, Ppcs,
Ppp4r3a, Prdx1, Psma1, Psma2, Psma4, Psma5, Psmb10, Psmb3, Psmb4, Psmb7, Psmc1, Psmc4, Psmd13, Psmd2, Psmd3, Psmd4, Psmd6, Psme1, Psme2, Psme4, Ptgr1, Pxmp4, Rab21, Rab5if, Rack1,
Rad23b, Rbbp7, Rbis, Rbm3, Rbm8a, Rcl1, Reep6, Retreg1, Rex1bd, Rexo2, RGD1564906, Rhoa, Rmnd1, Rnase4, Rnaset2, Rnd2, Rnf130, Rpl10, Rpl10a, Rpl12, Rps10, Rps17, Rps20, Rps3a, Rps6,
Rpsa, Rrbp1, Sar1b, Sccpdh, Sdf2l1, Sdhb, Selenbp1, Selenop, Serpina10, Sert1, Sf3b2, Shmt2, Slc22a18, Slc27a2, Slc3a2, Slc40a1, Slc48a1, Slc4a4, Slpi, Smyd5, Snx5, Srsf11, Ssr4, Stap2, Stat3,
Stbd1, Stmp1, Sult1e1, Tacr1, Taldo1, Tardbp, Tfrc, Tmem14c, Tmem205, Tmem41a, Tns1, Trap1, Tsen34, Tsku, Tst, Ttc1, Ttn, Txn1, Ube2b, Ube2g2, Ubl3, Ugdh, Ugp2, UGT1A6, Ugt2b15,
Upb1, Uqcrc2, Usp5, Vdac2, Vmp1, Vps51, Wbp2, Xylb, Ywhah, Zbtb7a, Zwint

Down-regulated or lower (288):
Tyrobp, Cyp3a18, Mgst1, Selenow, Dio1, Slc38a4, Ndufb8, Slc19a2, Azgp1, Apoa5, Crb3, Slc38a2, SULT1C1, Zfp36l1, RGD1565157, Dab2ip, LOC682398, Slc25a30, Sorbs2, Nme3, Sumo3, Nit2, Tmed7, Hhex, Selenof,
Abcb11, Ang, Slc66a2, C4bpb, Cisd3, Cops9, Cyp4f6, Atp5mc3, Ankrd13c, Fgb, Csrp1, Alb, Gnpnat1, Ccdc126, Canx, Bkgd, Aif1, Snrnp25, Gls2, Pemt, Serpina3c, Manf, Txnip, Sult1a1, Cdc42,
Plg, Rida, Akap4, Fetub, Mrpl28, Hsd17b6, Enpep, Anapc11, Slc16a1, Lamp2, G0s2, Serpina3n, Stat2, Cyp2c22, Serp1, Cyp2a2, Bckdhb, Acadvl, Vtn, Col18a1, Coq10a, Insig2, Comt, Ppp1r3c, Dcxr,
H1f0, RGD1561181, Hsd17b2, Fcgrt, Jtb, Rab29, LOC120101643, Pgk1, Idh3g, Apoc1, Carhsp1, Ldhal1, Retsat, Psmg1, Tmed9, Htra1, LOC685548, Otc, Wfdc2, Urah, Fh, Tpcn1, Dgat2, Agt, Eif5,
Egfr, Snw1, Serpina3m, Prdx4, Slc10a1, Atp5mc2, Gne, Rps19, Nrep, Mrpl18, Gjb1, Amacr, Derl1, Rbp1, Atp5mf, Ndufv2, Cdo1, Aspg, Fmo1, Icam1, Cxcl12, Mgmt, Cpb2, Hypk, Ndufb5,
Alad, Plekhb1, Oaf, Atp5po, Plod1, Cycs, Sec11a, C1qc, Sult2a1, Calm2, Rarres2, Prodh1, Irf2bpl, Prph, Acly, Churc1, Gnmt, Tmem50a, Gck, Bola1, Mpst, Cfi, Enpp3, Nedd8, Polr2i,
Degs1, Khk, Phlda3, Tpt1, F10, Hal, Gucy1b2, Cd14, Lamtor1, Crem, Isca2, Tmem176a, Spp2, Fbxo9, Vegfa, Ripk4, Tmem256, Fabp1, C3, Pck1, Nr3c1, Mgat4b, Nomo1, Clp1, Dusp11,
Fabp7, Ubl4a, Stac3, Mbl1, Map2k1, Srd5a1, Atp5mc1, Ypel3, Fmc1, C5h1orf210, Lcat, Creld2, Gabarap, Hacd2, Tubb4b, Rps8, Rpl23, Ddc, Suclg1, Sirt5, Alas2, Tram1, Macroh2a1, R3hdm2, Slc25a25,
Tcp1, Mpc1, Ppp1r14a, Bri3, Gusb, Vps25, Il1rap, Hao2, Ndufb7, Pdia5, St3gal6, Ldha, Pttg1ip, Snrpel1, Gckr, Asgr1, Fbp1, Pdia4, Nt5e, Tbca, Map2k5, Popdc2, Tmed10, Phb2, Arhgef19,
Grhpr, Nr1h4, Fcna, Tjp2, Inmt, Dnase1l3, Cyp2e1, Kynu, Lipc, Cyp2c11, Crym, Sephs2, Ces1c, Baat, Itih4, Rnasek, Hp, HSD3B, Itih3, Spcs3, Pccb, Mtarc2, Ndufb11, Chmp5, Hspe1,
Ftcd, Fasn, Uqcrh, Pnrc1, Adipor2, Ndufa5, Rpl39, Use1, Cideb, Pklr, Serping1, Igfbp3, Puf60, Cyp2f4, Tmbim6, Ethe1, Apoe, Rab38, Sparc, Vkorc1, Cd302, Cldn3, Gchfr, A2m, Serpind1,
Serpina11, Tsc22d1, Lrp1, Gamt, Adtrp, Orm1, C1qa, RGD1565889, Prodh2, Nherf1, Luc7l2, Helz2, Abcc6
